Organism: Homo sapiens
Source: Enrichr library Sciplex Drug Perturbation Signatures 2025
Set type: genes differentially expressed after treatment with a drug or compound
Resource: https://jaspar.elixir.no/

Up-regulated or higher (498):
ABCC4, ABHD18, ABHD2, ABHD3, ABHD5, ABI1, ABL1, ABO, ACBD3, ACSM3, ACTR3C, ACVR1, ACYP2, ADAM10, ADIPOR2, AFF1, AGAP1, AGO2, AGPAT3, AGPAT4, AK3, AKAP9, ALS2, ANAPC1, ANAPC16,
ANKIB1, ANKRD17, ANKRD27, ANO10, ANO6, ANP32A, ANXA11, ANXA7, APTX, ARFGEF1, ARHGAP24, ARHGAP6, ARHGEF2, ARID1B, ARID2, ARID4B, ARL5A, ASAH1, ASAP1, ASB7, ASH1L, ATF6, ATF7IP2, ATG7, ATL3,
ATM, ATP11A, ATXN1, ATXN7L1, BAZ2B, BCAS3, BDP1, BICRAL, BLTP1, BLVRB, BMPR2, BPTF, BRD10, BRIP1, BSDC1, C2CD5, CA8, CAMKMT, CAPN7, CAPZB, CASP6, CBFA2T2, CCAR1, CCDC138, CCDC32,
CCDC6, CCDC7, CCDC91, CCND3, CCS, CCSER2, CDC42BPA, CDH12, CDK17, CDK19, CERT1, CFAP70, CFDP1, CHCHD3, CHPT1, CHST11, CLCN3, CLEC16A, CLIC2, CLOCK, CLTCL1, CMBL, CNNM2, CNOT10, CNOT4,
CNTROB, COL25A1, COMMD1, CPPED1, CPQ, CREB1, CRKL, CRPPA, CRTC1, CSPP1, CUX1, CYB5R3, CYRIB, CYSTM1, DCAF10, DCAF6, DCAF7, DCBLD2, DCP1A, DCTN4, DCUN1D1, DECR1, DENND1A, DGKI, DHRS3,
DHRS7B, DIAPH3, DIP2A, DLK1, DMD, DMXL1, DNAJB6, DNAJC6, DNM2, DOCK7, DPP8, DSTYK, EGFL8, EIF2AK1, ELF2, ELOVL6, ELP2, ELP4, EMP2, EPB41, EPS15, ERC2, ERGIC1, ERMAP, ESYT2,
FAM13A, FAM222B, FARS2, FASTKD1, FAXDC2, FBXL17, FBXL20, FBXO34, FER, FGD6, FHIT, FLOT2, FRS2, FRYL, FTH1, GAB3, GABRG3, GAK, GALM, GALNT10, GALNT15, GALNT2, GALNT5, GATA1, GGA2,
GLB1, GLCCI1, GLYAT, GNGT1, GNS, GOLPH3L, GRN, GSE1, GSTCD, GYPE, H2BC11, HBE1, HBG1, HBG2, HBZ, HDAC1, HECTD4, HEPH, HERC1, HERC2, HIPK2, HLTF, HSPG2, IGF2R, IKZF1,
IMMP2L, INTS6L, INVS, ITFG1, ITSN2, JARID2, KAT2B, KCNK1, KCNT2, KDM2B, KDM4C, KDM6A, KEL, KHDC4, KIAA0232, KIAA0513, KIAA1328, KIDINS220, KLHL18, KLHL20, KLHL22, KLHL27, KRCC1, KTN1, LETMD1,
LMO2, LONP2, LPAR5, LRBA, LRCH3, LRRC7, LRRFIP2, LTBP1, MACO1, MAP2K2, MAPKAPK2, MAPKBP1, MAPRE3, MARCHF3, MARCHF7, MARCHF8, MARF1, MARK3, MAU2, MBD5, MBTD1, MCPH1, MCU, MED13L, MED15,
MED23, MEF2C, METTL15, MFSD2B, MGA, MGME1, MGST3, MICU1, MIGA2, MINDY2, MITF, MLXIP, MOB1B, MROH1, MRPS25, MRTFA, MTHFR, MUSK, MXI1, MYLIP, MYO18A, MYO1D, MYO3B, NADK, NAPEPLD,
NBAS, NCOA1, NCOA2, NCOA3, NCOA6, NCOA7, NCOR2, NEB, NEBL, NFAT5, NFATC2, NFATC2IP, NIPAL3, NLRP1, NME7, NOSTRIN, NPEPPS, NPL, NPRL3, NR2C2, NR3C1, NSD2, NSMCE2, NUP153, OSTM1,
PCM1, PDE3B, PFKFB4, PHF20L1, PHF3, PHKB, PI4KA, PIGU, PIP5K1B, PKNOX1, PLCB1, PLCB4, PLEKHA5, PLEKHM2, PNISR, POLR2A, PPFIA1, PPP1R2, PRAME, PRELID2, PRIM1, PRIM2, PRKAR1B, PRKAR2B, PSMA1,
PSPH, PTGS1, PTH2R, PTK2, PTK2B, PTPRJ, PUM2, QTMAN, R3HDM2, RAB5A, RABGAP1L, RAC2, RANBP9, RAP1B, RAPGEF2, RBL1, RBM39, RBPJ, RC3H1, RELN, RERE, RETREG3, RHAG, RHCE, RHD,
RHOBTB3, RHPN2, RILPL1, RIPOR3, RNF115, RNF130, RNF138, RNF215, RNF24, ROBO2, ROCK2, RPS6KA3, RREB1, RSRC1, RSRP1, RUFY2, SASH1, SATB2, SCAND3, SCAP, SCLT1, SCMH1, SEMA3C, SERPINB6, SFXN1,
SFXN5, SGMS1, SLC22A4, SLC25A2, SLC25A21, SLC25A37, SLC25A40, SLC30A6, SLC9A1, SNAP29, SNX9, SORBS1, SPAST, SPATS2, SPTA1, SRSF4, SS18L1, SSBP3, SSH1, SSH2, SSX2IP, ST3GAL2, ST3GAL3, ST6GAL1, ST7L,
ST8SIA6, STAU2, STEAP1B, STK38, STRN, STX18, SUCLG2, SUMF1, SUPT16H, SWI5, TACC3, TAF12, TANC2, TANGO2, TANK, TBC1D5, TBCK, TCF7L2, TENM1, TET3, TEX9, TFDP2, TFR2, TFRC, THOC1,
TLK1, TMEM135, TMEM164, TMEM165, TMEM245, TMEM63A, TMOD1, TNK2, TNKS, TNNT1, TNRC18, TNRC6B, TNRC6C, TOP6BL, TP53BP2, TRA2A, TRIM56, TRIP12, TSC1, TSPAN5, TTC28, TUT4, UBE2B, UBE2H, UBE4B,
UBR1, UBR3, UBR5, UGGT1, UIMC1, UPF2, USP33, USP34, USP49, VPS13D, VPS35, VPS41, VRK1, VRK2, VRK3, VWA8, VWDE, WAC, WNK1, WNK4, WNT5B, WRN, XRN1, ZBTB20, ZBTB35,
ZBTB38, ZCCHC7, ZEB2, ZER1, ZFPM2, ZFYVE28, ZHX3, ZKSCAN1, ZMYND8, ZNF124, ZNF195, ZNF207, ZNF248, ZNF431, ZNF440, ZNF609, ZNF611, ZNF652, ZNF714, ZNF780B, ZNF83, ZRANB2, ZSCAN5A

Down-regulated or lower (499):
AARS1, ABL2, ACAP2, ACBD6, ACSL3, ACTG1, ACTN4, ADAMTS14, ADAMTS3, ADGRV1, AFG2A, AGO1, AHCTF1, AIG1, AK1, AKAP11, ALDH1A2, ANAPC5, ANGPT1, ANK1, ANK3, ANKRD11, ANKRD12, ANP32B, ANTXR2,
AOPEP, APLP2, ARHGAP18, ARHGAP21, ARIH1, ARL15, ARPC2, ASL, ASPH, ASPM, ATAD2, ATAD3A, ATF5, ATP1A4, ATP2A2, ATP2A3, ATP2B1, ATP5F1B, ATRX, B4GALT5, BACH2, BAZ1B, BBX, BCL2L1, BCOR,
BIRC6, BOD1L1, BRCA1, BRWD1, CALR, CALU, CANX, CAP1, CARD11, CARS1, CASS4, CAVIN1, CBX3, CCDC47, CCNI, CCNY, CCT3, CCT4, CDC42SE2, CDK12, CDKAL1, CENPE, CENPF, CENPP, CEP192,
CEP44, CEP83, CEP85L, CERS6, CFH, CHD1, CHD4, CHD7, CHKA, CHML, CLIC1, CLIC4, CLINT1, CLSPN, CMIP, CNKSR3, CNTNAP2, COA1, COP1, CSNK1G2, CTDSPL2, CUL1, DDIT4, DDX10, DDX46,
DDX56, DENND5A, DESI2, DHCR24, DHCR7, DHFR, DIAPH1, DIP2B, DLGAP3, DNA2, DNAJC11, DNMT1, DNPEP, DOCK11, DOCK8, DSG2, DTNBP1, DYNC1H1, ECM1, EFTUD2, EGFL7, EIF2S2, EIF3E, EIF3H, EIF4G1,
EIF4G2, ELOVL5, EML4, ENO1, ENPP3, EPRS1, ERO1A, ERP44, ESRRB, ETV6, EVL, EXOC6B, FAF1, FAM133B, FAM135A, FAM168B, FAM178B, FANCI, FAR1, FASN, FBXL13, FBXO17, FCGR2A, FDFT1, FDPS,
FKBP5, FLNA, FNBP1, FNDC3B, FOSL1, FOXJ3, FTL, G3BP1, GAB2, GAPDH, GART, GATA2, GATAD2A, GBE1, GMDS, GNPAT, GNPDA1, GOLGA2, GOLGB1, GRAP2, GRB10, GTF2IRD1, HDLBP, HEATR1, HLCS,
HMBOX1, HMGA1, HMGCS1, HNRNPC, HNRNPM, HNRNPU, HNRNPUL1, HPCAL1, HSP90AA1, HSP90AB1, HSP90B1, HSPA5, HSPA9, IGF2BP1, IGF2BP2, ILF3, IMPDH1, INO80, INSIG1, INTS1, IPO7, IQGAP1, IREB2, ITGB3BP, JMJD1C,
KCTD11, KIF13A, KIF2A, KLHDC10, KNL1, KPNB1, KRT8, LAPTM4B, LARP4, LBR, LDHA, LDLR, LIN9, LMNB1, LMTK2, LONP1, LRIF1, LRP8, LRRC8B, LSG1, LUZP1, LYRM4, MACC1, MACF1, MAML2,
MAN1A1, MAP1B, MAP3K3, MAP4, MCM7, MDM2, MDN1, MED12, METAP1, MGAT5, MIB1, MICAL3, MKI67, MPHOSPH9, MSH2, MSI2, MSN, MTDH, MTHFD1L, MYB, MYL6, MYO9B, NAMPT, NAP1L1, NAP1L4,
NAT10, NCAM2, NCAPG2, NCBP1, NCEH1, NDUFS1, NEMP1, NF1, NLK, NLN, NMT1, NMU, NOC2L, NOL9, NOLC1, NOP58, NPM1, NR2F6, NR6A1, NT5C2, NUP205, NUP214, NUP98, NVL, OCIAD1,
ODF2, OGT, OLA1, ORC3, ORC5, OSBPL3, OSBPL8, P2RX1, P4HA1, P4HB, PA2G4, PABPC4, PAFAH1B2, PAICS, PARG, PBK, PCLAF, PCNP, PDE4DIP, PDIA3, PDIA4, PDIA6, PFN1, PGK1, PHACTR2,
PHGDH, PKN2, PKN3, PKP4, PMEPA1, POLA1, POLH, POLR1B, POTEF, POU2F1, PPIB, PPM1F, PPM1G, PPP2R2A, PPP3CC, PPP6R1, PRDM10, PRDX5, PRKAR2A, PRKCA, PRKCB, PRKCSH, PRKDC, PRKX, PRRC2B,
PRRC2C, PSMB2, PSMD14, PSMD2, PSME4, PTBP2, PTGES3, PTMA, PTP4A2, PTPN7, PTPRC, PUS7, QKI, RAB11FIP1, RAB27A, RALY, RANBP1, RANGAP1, RARS1, RBBP6, RBM15, RBM3, RBMX, RCC1, RCOR1,
RDX, REPS1, RFC2, RFWD3, RFX2, RHOH, RICTOR, RNF217, RPL15, RPL18, RPL22, RPL23, RPL23A, RPL30, RPLP2, RPS12, RPS19, RPS5, RRAS2, RRBP1, RRM1, SACK1A, SAMD4A, SAMSN1, SARS2,
SCAF11, SCAI, SCD, SCG3, SCN9A, SEC13, SEC24D, SEC31A, SEC61A1, SEC63, SEPTIN11, SEPTIN9, SET, SETD5, SF3A3, SF3B1, SH2B3, SHTN1, SLC16A1, SLC1A5, SLC20A1, SLC2A3, SLC35D4, SLC35F2, SLC38A1,
SLC39A11, SLC5A3, SLC6A6, SLC7A1, SLC7A11, SLC7A5, SMAP2, SMARCC1, SMC1A, SMC5, SMG1, SMYD3, SND1, SON, SORT1, SOS1, SPIDR, SPIRE1, SPTBN1, SRBD1, SRGN, SRP72, SRPK1, SRRM1, SRRM2,
SSBP2, SSR1, STAT5A, STXBP5, SUPT3H, TAF1, TAF15, TAF3, TAOK3, TASOR2, TBL1XR1, TCF12, TCP1, TFCP2, TGFB1, TGFBR1, TGFBR3, THRAP3, TIAM2, TICRR, TIMP1, TJP1, TMBIM6, TMED3, TMEM181,
TMEM209, TNIK, TNPO3, TOPBP1, TOX4, TPI1, TPR, TPX2, TRAK1, TRAPPC8, TRIM44, TRPC4AP, TSC22D2, TSLIG1, TTC1, TTC3, TTC7B, TUBA1B, TUBB, TXLNA, UBE2D3, UBE3C, UCK2, URB1, URI1,
USP6NL, USP9X, UVRAG, VCL, VDAC1, VHL, VIM, VMP1, VPS13B, WARS1, XIAP, XPO1, XPOT, XRCC5, XRN2, XYLB, YAF2, YARS1, YDJC, YES1, YWHAQ, ZC3H13, ZNF518A, ZNRF3

Set: K562 PHA-680632 1ΜM 24H
